Piperidolate
Homo sapiens, Enrichr library LINCS L1000 Chem Pert Consensus Sigs

Set type: genes differentially expressed after treatment with a drug or compound
Resource: https://maayanlab.cloud/sigcom-lincs/#/Download

Up-regulated or higher (249):
ACADVL, ARG1, JMJD6, TFF3, HSPA1A, TMEM100, SLIT2, FBXO11, MSANTD2, MFGE8, CFH, RASSF2, IKBKE, ZNF551, ALDH8A1, FIS1, TRIM22, BHMT2, PCOLCE2, NR2F2, SLC26A2, TMT1A, CREB1, ZC3H12A, MBP,
DNM1, SERPINF1, OSBPL10, LTBP4, TFF1, AKR1C2, ASXL2, VNN1, RABEP2, CRK, EPHA3, PCK1, ENPEP, ZHX2, CTBP2, CDC45, ZNF721, MGLL, SLC39A8, GFRA1, MAGEA6, ACAT1, RAP2A, ISL1, LONP2,
LSM5, CYTIP, NOTCH2NLA, CLEC3B, KCTD3, HSPA2, DIPK1A, ADH1B, TLE4, AKR1B10, ZNF586, ZNF587, CRYAB, COG7, TCN1, ZNF544, SRSF1, HOXC6, KRT23, CAVIN3, CFD, LBH, RRS1, C7, PLAAT3,
CD96, MYH10, DENND1B, CHRDL1, MYB, SPON2, KBTBD11, NAA40, DEGS1, MFAP5, ADCY9, AMIGO2, CD36, MATN2, KRT8, AKR1C1, FBLN5, SMTN, DACT1, RIPOR2, HAUS2, CXCL12, RAB11FIP2, CSAD, SGSM2,
PBX1, LEPROTL1, GUCY1A1, PRKCZ, HMGCS1, FAXDC2, LGALS3BP, SCGB1A1, FKBP11, RARRES2, MAGEA3, TM9SF3, TMEM260, HNRNPA1, SLC25A1, NUP210, RGS5, TFCP2, GREM1, KMT2A, CDC20, DDX3Y, GC, RSRP1, DNAJB6,
SOBP, FHOD3, GPRC5B, ANO1, STK10, SYNM, CYP3A5, DGKZ, TPST1, IER5, ZFHX4, PTGIS, PDZK1IP1, EXT1, MCM7, SORBS1, GATM, TRIM44, KLK6, MACF1, RUFY3, MAGED1, PIK3C2B, ZBTB20, ZNF611,
ALDH1A1, DAAM1, WDTC1, ATP6V1D, ZMAT3, MRPS2, OSBPL1A, MXRA7, NPIPB3, SCAF4, CYFIP2, PCSK5, XYLT1, ADGRG2, BICC1, ZSCAN18, LYN, OGA, SOD3, LDLR, ITIH5, IPO13, PDZD2, CD58, SLC3A1,
KDM5D, HOXC10, NPR3, MTCL1, THAP11, ZNF83, CDH2, ADGRA2, DEFB1, AREG, PROM1, ACOX2, ACSL1, PCNA, RHOBTB1, PTEN, REV3L, GOLGA8H, ZKSCAN1, THBS2, TRIM14, DHCR7, GPX3, RECK, HYOU1,
APBB2, MYRF, GAREM1, ARID1A, VDAC1, TIMM9, ADGRL2, TSPAN12, CRABP1, CA12, IQCE, ZNF160, NME3, DPYSL2, NVL, BAD, MAGEA12, AZGP1, KIF14, EIF5, GOLGA8A, TARBP1, MPHOSPH8, AOC3, SASH1,
FAM13A, FABP4, LPCAT1, IGF1, DPT, UBE2S, TGFBR3, HOXA5, PAPSS2, RBPMS, KMT5B, FBXW12, ITGA4, TNS1, SFRP1, RPS4Y1, SLIRP, PLIN2, EHD3, MICAL3, EIF1AY, SLC24A3, PDGFRL, IMPA2

Down-regulated or lower (245):
ADAMDEC1, ADM, AIF1, ALDH1A2, ALOX5, ANKRD28, ANXA11, AOC1, APOC1, AQP3, ATF3, BAG3, BASP1, BEX1, BTBD1, CA2, CCND2, CCR1, CD40, CD55, CD59, CD69, CD83, CD9, CD99,
CDC42, CDH3, CDKN1A, CDKN2A, CEACAM6, CHCHD2, CHGB, CHI3L1, CHMP5, CHRNA1, CLCN3, CLDN1, CLEC2B, CLIC1, CNN2, COL18A1, COL4A5, COL5A1, COX7A2L, CPA3, CPB1, CRYM, CST3, CSTA, CTH,
CTSH, CTSZ, CXADR, CXCL10, CYTL1, DIRAS3, DKK1, DRC9, ECM1, EFHC2, EIF2S3, EIF3F, ELOVL5, EMP1, ENTPD3, EVI2A, F2RL1, F3, FAM171A1, FGFR3, FGR, FOLR1, FST, FTH1, GAD1,
GADD45A, GALNT1, GATA2, GBP1, GCHFR, GFAP, GJA1, GLO1, GLRB, GMPR, GNG5, GPATCH8, GPRC5A, GRIA2, GRN, GSTM3, GZMB, HDGFL3, HK2, HLA-DMB, HLA-DOB, HLA-DQB1, HMOX1, HOPX, HOXB7,
ID3, IFI30, IFI44, IFI44L, IFITM1, IFITM2, IFITM3, IGBP1, IL1B, IL1RN, ISG15, ITGAE, ITGB1BP1, KRT10, KRT14, KRT16, KRT17, KRT5, KRT81, LAGE3, LCP1, LEF1, LGALS1, LGALS2, LGALS3,
LGR5, LHFPL2, LMO4, LRRN3, LST1, LTBP1, LTF, LY96, MAMLD1, MAN2A1, MAP1LC3B, MAPK6, MAPKAPK5, MECOM, MICAL2, MLF1, MMP11, MMP12, MNDA, MORF4L2, MPP1, MRPS16, MYBPC1, MYLK, MYO6,
NAMPT, NDP, NDRG1, NFATC3, NFE2L2, NPC2, NPY, NR3C1, NRN1, OXA1L, OXSR1, P4HA1, PAX6, PDIA3, PDLIM4, PF4, PI3, PLAUR, PLOD2, PLS3, PPL, PSAT1, PSD3, PSMB4, PSMD10,
PTP4A1, PTPRK, PVALB, QPCT, RAB32, RAB5C, RALB, RBP1, REEP5, RGCC, RGS2, RNF167, RYR1, S100A10, S100A2, S100A7, S100A9, SAT1, SELL, SERPINA1, SERPINB2, SERPINI1, SFN, SH3BGR, SLC25A14,
SLC25A46, SLC2A5, SLC35G2, SLC7A1, SLC7A5, SLPI, SNAP25, SNX10, SPATS2L, SPCS1, SPINK5, SPP1, SPRR1B, SPTSSA, SRC, SSBP2, ST3GAL5, STAM, STAP2, STC2, STMN2, TACSTD2, TAF7, TBC1D9, TBX3,
TCIM, TM4SF1, TMED3, TMEM9B, TNC, TRAF4, TRAPPC3, TREM2, TSC22D1, TUBA4A, UBE2E1, UBE2E3, UBE2J1, VAMP7, VBP1, VSNL1, WIF1, WLS, WNT5A, YES1
